Organism: Rattus norvegicus
Source: Enrichr library DrugMatrix
Set type: genes differentially expressed in rat or human cells and tissues after a compound
Resource: https://ntp.niehs.nih.gov/drugmatrix/

Up-regulated or higher (286):
Atp2b1, Gnpnat1, G6pc1, Hectd1, Emc3, Nit1, Pigr, Glyatl2, Cpq, Oaf, Ddc, Usf2, Canx, Fndc3b, Nrbp2, Tsen34, Acadvl, Cp, Id2, Hand1, Sdcbp, Commd5, Map2k5, Cxxc5, C3,
Mal2, Ctsh, Cyp51, Ranbp9, Hibadh, Rnase4, Eif5, Fmo5, Nr1h3, Wbp1l, Slc10a1, Stat3, Agt, Id4, Pgk1, Abcb11, Dusp7, Ubqln1, Rpl10a, Fbxo9, Akr7a3, Erlin1, Rpl6, Furin, Tmbim6,
Dio1, Cyp7a1, Mat2b, Son, Rreb1, Hacl1, Msmo1, Uox, Ppp2r5e, HSD3B, Anpep, Rcl1, Pck1, Npm1, UGT1A6, Pon1, Ccl22, Apoa2, Rab29, Cand1, Nr1h4, Kynu, Smpdl3a, Enpp3, Cpn1,
Sts, F10, Cyp2j3, Cyp2c6, Nfib, Psmg1, Acox2, Banf1, Eif2s2, Acox1, Tcp1, Srsf5, Gne, RT1-Da, Plpp3, Slc27a2, Cyp1a2, Cdo1, Slc19a2, RGD1309362, Cstb, Sult2a1, LOC120101643, Fmo1, Dhrs3,
Dgat2, Cyp2a2, Gabarap, Polg2, Perp, Cpt1a, Bag3, Ctsl, Selenoi, Serpina3m, Prmt2ip, Sc5d, Snrnp27, Ndufb11, Ube2b, C17h6orf62-ps1, Rack1, Cept1, Atp5mc2, Ephx1, Serping1, Cisd1, Cdc50a, Mrpl9, Slc6a13,
Adra2b, Zfand6, Selenow, Sert1, Fmo3, Ddx6, Rnf128, Tram1, Baat, Slc40a1, Maob, Clcn1, Icam1, Slc38a3, Os9, Rnf103, Gjb1, Nop9, Apoe, Dram2, Ahcy, Fads1, Ugp2, Tm9sf2, As3mt,
Atp5f1a, Serpind1, Isca2, LOC100125365, Ybx3, Sft2d2, Hmga2, Abcc2, Sds, Lmbrd1, Apoa1, Fbp1, Rpl10, Cd302, Tmt1a, Glul, Lyplal1, Ece1, Nploc4, Thada, Orm1, Clu, Cox7b, Bnip3l, Nedd4,
Cd14, Upb1, Nsmaf, Cyp2e1, Acaa1b, Dpyd, Psmb3, Bach1, Eif3h, Hp, Amfr, Lrp1, Zfhx4, C5h1orf50, Ei24, Smim14, Tbce, Uqcrh, Cib2, Rpl12, Apoa5, Depp1, Slc37a4, LOC498277, Slc6a18,
Ang, Rps3a, RGD1561181, Lgals8, Araf, Alb, Zeb1, Plg, Serpina3n, Sdc2, Aldh6a1, Cyp4f6, Akr1c14, Hmgcs1, Cyp3a23-3a1, Zfp36l1, Chpt1, Abhd14b, Hadhb, Rps20, Bri3, Itih4, Psmb4, Cnppd1, Pts,
Rnpc3, Pfdn1, Pgrmc1, Hsd17b2, Rmnd5a, Slco1a1, Tent2, Avpr1a, Txnip, Cul3, Marchf6, Rdh16, Rpsa, Pfdn5, Arf5, Psma6, Fabp7, Ca3, Lcat, Prdx4, Atp5po, Ube2r2, Pbld1, Fetub, Csad,
SULT1C1, C1galt1c1, Tcp11l2, Egfr, Txn1, Ctsc, Nlrp6, Amacr, Cyp3a18, Hsd3b7, Clta, Cdh1, Selenop, Hpn, Usp3, Osgin1, Serpina3c, Selenof, Prr14l, Larp4b, Tmem150a, Tmem205, Rps17, Akap4, Cyb5a,
Eef1b2, Abhd2, Rapgef4, Gk, Nfe2l2, Enpp2, Stmp1, Syvn1, Apoc1, Psmd6, Tat

Down-regulated or lower (314):
Timm8a1, Copz1, Sec22b, Pdk1, Ccz1, Fgb, Creg1, Ppif, Vps51, Tars1, Tpt1, Prodh1, Nipsnap1, Fth1, P4hb, G0s2, Sod1, Spp2, Anp32e, Anp32a, Serpini2, Gc, Rnf7, Tmed9, Tubb5,
Vtn, Shmt2, Mgat4b, Hspa5, Gsta2, Cope, Acaa2, Rpl39, Mrfap1, Csrp1, Aifm1, Gda, Rbp1, Rbbp7, Nsdhl, Slc25a10, Snw1, RGD1564906, Psmc2, Urah, Abhd8, Sars1, Mrps9, Spcs3, Fads2,
Atp5f1d, Tmed10, Phlda3, Nsun2, Acads, Irf2bpl, Msrb1, Cmpk1, Lias, Cdh17, Mcee, Arap1, Adipor2, Pacc1, Tmem50a, Cbs, Mrps5, Sub1, Rps19, Acsl4, Atp5mf, Gbe1, Tmem14c, Grhpr, Acta2,
Tmem97, Immt, Cdkn2c, Comt, Kgd4, Rarres2, Nr0b2, Hrg, Prph, Echdc1, Ssna1, Lman1, Vdac2, Pecr, Adtrp, Echdc2, Agxt2, Ip6k1, Copa, Kcna2, Lhpp, Slc38a2, Tm4sf4, Ergic1, Manf,
Fasn, Puf60, Pgap6, Ebpl, Eif4a1, Gfm1, Ssr2, Cavin3, Adh1c, Atp5f1c, Ndufb8, Mrps11, Otc, Psmd2, Popdc2, Rps6, Mrps7, Septin9, Sult1a1, Pabir1, Crot, Ndufv2, Vdac3, Acadm, Cmbl,
Hmgn1, Srd5a1, Lamtor2, Tubb4b, Ibsp, Slc25a25, Cdipt, Nit2, Inhbe, Atp5mc1, Rad23b, Use1, RGD1563521, Azgp1, Psma4, Hhex, Laptm4b, Ndufa5, Cisd3, Nlgn2, Psme1, Gclm, Haao, Acy1, Ola1,
Macrod1, Rcbtb2, Gclc, Tln2, Mif, Slc25a30, Pmpca, Ddx1, Ghdc, Apcs, Acat1, Tsc22d1, Ldha, Gldc, Tmed2, Trir, Itih3, Dnpep, Iah1, Mtarc2, Prdx1, Myadm, Sparc, Acsl3, Rpl23,
C4bpb, Pitpnb, Gamt, Chst10, Akr1a1, Actl6a, Cnot8, Hao2, Uso1, Hspa8, Sigmar1, Serbp1, Sqor, Psmb9, RGD1565157, Pxmp2, Ndufb7, Nrep, Slco2b1, Col4a1, Hsd17b6, Txndc15, Sumo3, Cops4, Enpep,
Rtcb, Nipsnap3a, Tspan31, Creld2, Decr1, Mrpl16, Stt3b, Pemt, Phb2, Sod2, Mrps25, Ndufs7, Acly, Cd74, Timm23, C4bpa, Tuba1b, Hspe1, Tfrc, Mpnd, Samm50, C13h1orf115, Myh9, Sdhb, Cyp2f4,
Gdi2, Tst, Chmp5, Shfl, Mbl1, Ces1c, Fabp1, Dnajc3, Gck, Nme2, Pmvk, Mogs, Chchd3, Tgoln2, Itpa, Wfdc2, Calm2, Ndufa10l1, Rps11, Scp2, Hnrnpk, Serf2, RGD1565889, Cycs, Me1,
Tspan12, Copb2, Grpel1, Mtarc1, Atp5mc3, Psmb2, Fh, Pkig, Pdia5, Rbis, Dars1, Hebp1, Cth, Psmb10, Ppa1, Ccl6, Gnmt, Smad5, Akr1d1, Dmgdh, Ttc13, St3gal6, Ftcd, Mrpl28, Sult1e1,
Adora3, Ssx2ip, Prelid1, Cpb2, Mgst1, Esd, Dynlt3, Tpcn1, Pnp, Glod5, Mgat2, Gsta3, Mtch2, Mdh2, Pdia4, Abat, Uqcrc2, Guk1, Sccpdh, Lgals3bp, Tmed7, C1qbp, Stac3, Acadl, Kmo,
C1qc, Stmn1, Cops9, Pklr, Bkgd, Gchfr, Cxcl12, Mrpl42, Snx3, Bckdhb, Ppp1r3c, Fam98a, Mrps35, Pttg1ip

Set: Perhexiline-320 mg/kg in CMC-Rat-Liver-1d
